parthenolide-5530
Homo sapiens, Harmonizome dataset CMAP Signatures of Differentially Expressed Genes for Small Molecules

Set type: small molecule perturbation
Association: gene-small molecule associations by differential expression of gene following small molecule perturbation
Measurement: gene expression by microarray

Increased expression (100):
- ADM (adrenomedullin)
- ADPRM (ADP-ribose/CDP-alcohol diphosphatase, manganese dependent)
- AEN (apoptosis enhancing nuclease)
- ASNS (asparagine synthetase (glutamine-hydrolyzing))
- ATF3 (activating transcription factor 3)
- ATP6V1D (ATPase H+ transporting V1 subunit D)
- BAIAP2 (BAR/IMD domain containing adaptor protein 2)
- BANP (BTG3 associated nuclear protein)
- BRD2 (bromodomain containing 2)
- C1orf54 (chromosome 1 open reading frame 54)
- C5AR1 (complement C5a receptor 1)
- CBR3 (carbonyl reductase 3)
- CDKL3 (cyclin dependent kinase like 3)
- CREM (cAMP responsive element modulator)
- CSRP2 (cysteine and glycine rich protein 2)
- CYLD (CYLD lysine 63 deubiquitinase)
- DAPK3 (death associated protein kinase 3)
- DDIT3 (DNA damage inducible transcript 3)
- DNAJB1 (DnaJ heat shock protein family (Hsp40) member B1)
- DNAJB4 (DnaJ heat shock protein family (Hsp40) member B4)
- DNAJB9 (DnaJ heat shock protein family (Hsp40) member B9)
- DUSP1 (dual specificity phosphatase 1)
- EGR1 (early growth response 1)
- EMC3 (ER membrane protein complex subunit 3)
- EPHA2 (EPH receptor A2)
- EXOC6B (exocyst complex component 6B)
- FAM53C (family with sequence similarity 53 member C)
- FOSL1 (FOS like 1, AP-1 transcription factor subunit)
- FOSL2 (FOS like 2, AP-1 transcription factor subunit)
- FSCN1 (fascin actin-bundling protein 1)
- GADD45A (growth arrest and DNA damage inducible alpha)
- HERPUD1 (homocysteine inducible ER protein with ubiquitin like domain 1)
- HMOX1 (heme oxygenase 1)
- HOXB3 (homeobox B3)
- HSPA13 (heat shock protein family A (Hsp70) member 13)
- HSPA1L (heat shock protein family A (Hsp70) member 1 like)
- HSPA6 (heat shock protein family A (Hsp70) member 6)
- HSPH1 (heat shock protein family H (Hsp110) member 1)
- ID1 (inhibitor of DNA binding 1)
- IL6R (interleukin 6 receptor)
- IRF2BP1 (interferon regulatory factor 2 binding protein 1)
- ISG20 (interferon stimulated exonuclease gene 20)
- JMJD6 (jumonji domain containing 6, arginine demethylase and lysine hydroxylase)
- JRK (Jrk helix-turn-helix protein)
- KDM3A (lysine demethylase 3A)
- KLF2 (KLF transcription factor 2)
- KRIT1 (KRIT1 ankyrin repeat containing)
- LRP6 (LDL receptor related protein 6)
- LYST (lysosomal trafficking regulator)
- MAFF (MAF bZIP transcription factor F)
- MAFG (MAF bZIP transcription factor G)
- MAP1LC3B (microtubule associated protein 1 light chain 3 beta)
- MAP3K14 (mitogen-activated protein kinase kinase kinase 14)
- MDM2 (MDM2 proto-oncogene)
- MICB (MHC class I polypeptide-related sequence B)
- MIR22HG (MIR22 host gene)
- MKNK2 (MAPK interacting serine/threonine kinase 2)
- MTA2 (metastasis associated 1 family member 2)
- N4BP2L2 (NEDD4 binding protein 2 like 2)
- NECAB2 (N-terminal EF-hand calcium binding protein 2)
- NFAT5 (nuclear factor of activated T cells 5)
- OGFOD2 (2-oxoglutarate and iron dependent oxygenase domain containing 2)
- OSGIN1 (oxidative stress induced growth inhibitor 1)
- PAIP2B (poly(A) binding protein interacting protein 2B)
- PMAIP1 (phorbol-12-myristate-13-acetate-induced protein 1)
- POFUT1 (protein O-fucosyltransferase 1)
- PPFIA3 (PPFI scaffold protein A3)
- PPFIBP2 (PPFIB scaffold protein 2)
- PRKRIP1 (PRKR interacting protein 1)
- PTPN21 (protein tyrosine phosphatase non-receptor type 21)
- RIT1 (Ras like without CAAX 1)
- RRBP1 (ribosome binding protein 1)
- SAT1 (spermidine/spermine N1-acetyltransferase 1)
- SERTAD2 (SERTA domain containing 2)
- SESN1 (sestrin 1)
- SLC7A1 (solute carrier family 7 member 1)
- SLC7A11 (solute carrier family 7 member 11)
- SOCS1 (suppressor of cytokine signaling 1)
- STYK1 (STY kinase 1)
- SUN1 (Sad1 and UNC84 domain containing 1)
- TBL2 (transducin beta like 2)
- TES (testin LIM domain protein)
- TMEFF1 (transmembrane protein with EGF like and two follistatin like domains 1)
- TNIK (TRAF2 and NCK interacting kinase)
- TOR1AIP1 (torsin 1A interacting protein 1)
- TULP3 (TUB like protein 3)
- TXNRD1 (thioredoxin reductase 1)
- UBE2H (ubiquitin conjugating enzyme E2 H)
- UNC119 (unc-119 lipid binding chaperone)
- WDFY3 (WD repeat and FYVE domain containing 3)
- YPEL5 (yippee like 5)
- ZFP36 (ZFP36 zinc finger CCCH-type)
- ZMYM5 (zinc finger MYM-type containing 5)
- ZNF10 (zinc finger protein 10)
- ZNF230 (zinc finger protein 230)
- ZNF335 (zinc finger protein 335)
- ZNF45 (zinc finger protein 45)
- ZNF747 (zinc finger protein 747)
- ZNF862 (zinc finger protein 862)
- ZYX (zyxin)

Decreased expression (100):
CBX7 PRR15L ESPL1 TRPS1 ZIC1 CHKB FZD2 AMIGO2 H2AJ SALL2 RGS16 ZNF652 CCDC170 HOXC11 ZNF248 MICALL2 ZKSCAN4 TUBA3D LAMA5 ZHX2 PIK3R1 MFSD11 SP140L CFD LGALS3BP
ARID5B FAM111A TXNIP BRINP3 CDC7 AP5S1 TMSB15A DKK1 H1-3 GPR137B TMEM223 RASGRP1 HOXC6 SLC22A4 GOLGA8B BCL9 GUSBP3 ZBED1 H4C3 PCBP4 MRTFB TMEM168 ARL4A ZNF85 RIBC2
MCM3AP-AS1 RNF2 RLN2 FLRT3 PMP22 POLR3B NKAIN1 BUB1B GPR19 ACKR3 LOC730101 SLC9A2 ENC1 DYRK4 DUSP2 GLI3 KIF18A IFNGR2 FBXO5 ZNF33B EEF1AKMT3 H3C8 PPP1R3C ZNF696 ARMCX1
E2F8 GTF2I HEATR6 ST3GAL1 GTF2A1 KATNIP LY6D ZNF141 BCAR3 IRAK4 NR2F2 BBS10 NKRF PROCR ARAF EPN3 ZNF165 ACOT8 FJX1 PRR3 FZD4 B3GNT1 ZBED8 PLK2 ARMCX5
